Organism: Homo sapiens
Source: Harmonizome dataset LINCS L1000 CMAP Signatures of Differentially Expressed Genes for Small Molecules
Set type: small molecule perturbation
Association: gene-small molecule associations by differential expression of gene following small molecule perturbation
Measurement: gene expression by L1000 assay

Increased expression (71):
1060P11.3, ADORA2B, ARG2, ARNT2, CA12, CAST, CCDC86, CDK6, CDKN2C, CHMP4A, CHN2, CKB, CLIC4, CPM, DCLK1, DCN, DDX17, DMAC2L, DNAJB1, DNAJC6, DPP4, GULP1, HAPLN1, HLA-DQA1, HOXB6,
HSPA1A, HSPA8, IGFBP2, IL1R1, ITM2C, KCNK3, KHDRBS3, L1CAM, LGALS8, LPAR6, LUM, MKNK1, MSLN, MSMB, MTSS1, NEFL, NELL2, NPTX2, NR2F2, OLFML2A, PAK3, PAPSS2, PID1, PON2, PRKACB,
RAD21, RARRES2, RETREG1, RGS2, RO60, RTN2, SDC2, SLC11A2, SNAI2, SNX13, SOD2, ST6GALNAC5, TFPI2, TGFBI, TMEM100, TMEM176A, TMEM176B, TSPAN12, TUSC3, VEGFA, WDR7

Decreased expression (71):
- MICAL2 (microtubule associated monooxygenase, calponin and LIM domain containing 2)
- AUTS2 (activator of transcription and developmental regulator AUTS2)
- CHAC1 (ChaC glutathione specific gamma-glutamylcyclotransferase 1)
- ANXA3 (annexin A3)
- AK4 (adenylate kinase 4)
- GPRC5A (G protein-coupled receptor class C group 5 member A)
- IGL (immunoglobulin lambda locus)
- GSTM3 (glutathione S-transferase mu 3)
- SELL (selectin L)
- SERPINB2 (serpin family B member 2)
- KYNU (kynureninase)
- F3 (coagulation factor III, tissue factor)
- PROM1 (prominin 1)
- IFITM1 (interferon induced transmembrane protein 1)
- HOPX (HOP homeobox)
- GPX2 (glutathione peroxidase 2)
- PEBP1 (phosphatidylethanolamine binding protein 1)
- DMBT1 (deleted in malignant brain tumors 1)
- PODXL (podocalyxin like)
- LAMP5 (lysosome associated membrane protein 5)
- APOA1 (apolipoprotein A1)
- G0S2 (G0/G1 switch 2)
- COL5A1 (collagen type V alpha 1 chain)
- IGHM (immunoglobulin heavy constant mu)
- CLU (clusterin)
- CHI3L1 (chitinase 3 like 1)
- QDPR (quinoid dihydropteridine reductase)
- B4GALT1 (beta-1,4-galactosyltransferase 1)
- SPINK5 (serine peptidase inhibitor Kazal type 5)
- CLIC3 (CLIC family member 3)
- CD59 (CD59 molecule (CD59 blood group))
- C2CD2 (C2 calcium dependent domain containing 2)
- NEBL (nebulette)
- DKK1 (dickkopf Wnt signaling pathway inhibitor 1)
- BST2 (bone marrow stromal cell antigen 2)
- SCD (stearoyl-CoA desaturase)
- AGR2 (anterior gradient 2, protein disulphide isomerase family member)
- GFUS (GDP-L-fucose synthase)
- NQO1 (NAD(P)H quinone dehydrogenase 1)
- FLNA (filamin A)
- LDLR (low density lipoprotein receptor)
- NFATC3 (nuclear factor of activated T cells 3)
- CSTA (cystatin A)
- MAP4K4 (mitogen-activated protein kinase kinase kinase kinase 4)
- VWF (von Willebrand factor)
- DICER1 (dicer 1, ribonuclease III)
- RRP8 (ribosomal RNA processing 8)
- TLR4 (toll like receptor 4)
- IFI44L (interferon induced protein 44 like)
- SQLE (squalene epoxidase)
- MUC1 (mucin 1, cell surface associated)
- RPS11 (ribosomal protein S11)
- S100A12 (S100 calcium binding protein A12)
- ATP6V1D (ATPase H+ transporting V1 subunit D)
- ATP6V0E1 (ATPase H+ transporting V0 subunit e1)
- CRCT1 (cysteine rich C-terminal 1)
- G3BP1 (G3BP stress granule assembly factor 1)
- PIP (prolactin induced protein)
- CTSZ (cathepsin Z)
- IL1RN (interleukin 1 receptor antagonist)
- DHCR7 (7-dehydrocholesterol reductase)
- MSMO1 (methylsterol monooxygenase 1)
- MGAM (maltase-glucoamylase)
- RDX (radixin)
- CKAP4 (cytoskeleton associated protein 4)
- RPL37A (ribosomal protein L37a)
- ECM1 (extracellular matrix protein 1)
- RPS4Y1 (ribosomal protein S4 Y-linked 1)
- CEACAM6 (CEA cell adhesion molecule 6)
- SDC1 (syndecan 1)
- MEIS1 (Meis homeobox 1)

Set: BRD-K70748405_-666_MCF7_6.0_h_10.0_um
